Organism: Rattus norvegicus
Source: Enrichr library DrugMatrix
Set type: genes differentially expressed in rat or human cells and tissues after a compound
Resource: https://ntp.niehs.nih.gov/drugmatrix/

Up-regulated or higher (318):
Acaa2 Acadl Acadm Acadvl Acsm2 Actl6a Adi1 Adtrp Auh Ahcy Alb Aldh6a1 Amacr Amfr Ankrd13c Anpep Apoa1 Apoe Araf Arl2bp Arl6ip5 As3mt Aspa Atp1b1 Atp5f1a
Atp5pb Atp6v0b Atp6v0e2 Baz1b Bbs2 Bdh2 Bet1 Bkgd Bnip3l Bola1 Bpnt1 Brox Btf3 C1h11orf58 C5h1orf210 Calb1 Calml4 Card19 Cbr4 Cct2 Cdc50a Cdo1 Cept1 Ces1c Cfap298
Chpt1 Chrac1 Churc1 Ciao2a Cisd1 Clec4f Clk4 Clta Cltrn Cmbl Col4a5 Cops9 Coro1b Cox14 Cox7a2l Cpq Cpt1a Crb3 Crym Cryz Cstb Ctsf Ctsh Cxcl12 Cyp2e1
Dao Dcxr Ddc Ddi2 Decr1 Defb1 Dennd6a Dnaja2 Dohh Ehhadh Eif3h Eif5 Elovl1 Emc2 Emc3 Ephx2 Erlin1 Erp29 Fam111a Fam76a Fbxo22 Fcgrt Fdx2 Fmc1 Fmo1
G0s2 Gabarap Gadd45gip1 Gbe1 Gchfr Gemin6 Gk Glrx3 Glul Glyatl2 Gnmt Gnpnat1 Gprc5c Gpx3 Gpx8 Grhpr Grpel1 Gsta2 Gsta3 Gstp1 H1f0 Hadh Hadhb Hao2 Hexa
Hmgb1 Hnmt Hoga1 Hsd17b10 Hspa8 Hypk Iah1 Idh3g Igfbp3 Ilk Inmt Ints13 Itm2c Ivd Jade1 Kat2b Kdelr2 Kgd4 Khk Kifc1 Kmt2b Lage3 Lamtor1 Ldha Lias
LOC100912041 LOC120101643 LOC685548 Lrp1 Ltap1 Luc7l2 Lypla1 Lyz2 Mag Marchf6 Mat2b Mccc1 Mcee Mcrip2 Mdh2 Med21 Mgp Mif Mpc1 Mrpl14 Mrpl16 Mrpl17 Mrpl9 Mrps25 Mrps31
Mrps7 Mtarc2 Nae1 Nap1l4 Nat8f3 Ncbp1 Ndfip1 Ndufb8 Ndufs2 Ndufs6 Ndufv2 Nedd8 Nfe2l2 Nipsnap1 Nit2 Nlgn2 Nme1 Nme4 Nrep Nubp1 Nudt4 Pah Pbld1 Pcbp4 Pccb
Pdcd6ip Pecr Pef1 Pfdn1 Pfdn5 Plaat3 Pnpt1 Pnrc2 Pc Pold4 Pole4 Polr1h Polr2g Popdc2 Ppp1ca Ppp1cb Ppp1cc Prkag1 Prodh2 Psma2 Psma6 Psmb4 Psmb7 Psme1 Ptcd3
Pttg1ip Ran Rarres2 Rbp1 Ren Retreg1 Rhoc Rida Rims2 Rmdn1 Rnf114 Rnf128 Rnh1 Rpl13a Rpl23 Rpl35a Rpl6 Rps10 Rps17 Rps20 Rps5 Rps7-ps20 Rpsa S100a16 Samm50
Sar1b Scoc Scp2 Sdhb Selenof Selenoh Selenop Serp1 Sert1 Sft2d1 Slc15a1 Slc22a12 Slc25a45 Slc37a4 Slc7a12 Slco1a1 Slco2b1 Smim26 Snn Snx2 Snx6 Sparcl1 Srsf5 Ssb Sub1
Suclg1 Sult1c2a Sult1e1 Tacr1 Tbc1d10a Tbca Tceal9 Tfam Tgoln2 Timm13 Timm23 Timm8a1 Tmbim6 Tmem14c Tmem205 Tmem208 Tmem223 Tmem256 Tns1 Tomm20 Tpd52l2 Tprkb Trap1 Trappc6a Trir
Trpm7 Txndc12 Ubl3 Ugdh UGT1A6 Umod Uqcc2 Uqcrh Usp5 Vps29 Washc3 Wfdc2 Yipf1 Yipf5 Ypel3 Ythdf3 Ywhae Zfp746

Down-regulated or lower (282):
Atp6v1a, Atp5po, Use1, Rgs2, Haao, Pyroxd2, Rab11a, Wdr1, Eif4g2, Tgm2, Ndufaf8, Ndufa3, Fbxw11, Rab17, Cops6, Sft2d2, Psmd2, Cycs, Qprt, Ddx24, RT1-Da, Ak3, Tsc22d4, Cfl1, Wdr83os,
Snrpb, Pgk1, Atp6ap2, Mpst, Rpl12, Phb2, Cryab, Tst, Sostdc1, Gars1, Mrps35, Hnrnpm, Ndufb5, Ggh, Ddx6, Ifngr1, Myh9, Secisbp2l, RGD1561181, Tmem252, Psma4, Tln2, Uhrf2, Rps6, Perp,
Wbp2, Tmem183a, Fbxo9, Clcnka, Cd74, Klf9, Calm3, Snw1, Taldo1, Apoo, Slc4a4, Tubb4b, Pgap6, Rnpep, Atp2b1, Msmo1, Ppfibp1, Pacc1, Rbbp7, Psat1, Eef2, Cib1, Gclm, Rtl8a, Dpys,
Thada, Dnpep, Sdcbp, Crtap, Tagln, Rbpms2, LOC103690178, Pcyt1a, Mbd3, Ddit4l, Rpl10, Zeb1, Med25, Adora3, C18h18orf32, RGD1564906, Ndufb10, Smpd1, Enpp1, Trappc1, Bri3, Uap1l1, Asic3, Etf1, Anxa1,
Ptpn11, Plpp3, Acss2, Aadat, Upb1, Lrp2, Guk1, Csde1, Cavin3, Atp5mc2, Stard7, Trim28, Anp32a, Lamp2, Cuta, Akr7a3, Prkar2a, Pkig, Apcs, Col4a1, Stat3, Tpt1, Isyna1, Osgin1, Tsc22d1,
Ipmk, Cpne3, Fxyd2, Rnasek, Dhrs1, Zfp36l1, Plac8, Mxd4, Tollip, S100a4, Nedd4, Fhl1, C1qbp, Prdx2, Enpep, Pts, Anp32e, Tuba1b, Sptbn1, Copz1, Slc16a1, Irf2bpl, Bend5, Mrfap1, Abhd8,
Trim2, Slc3a1, Cox5a, Fbxw5, Jtb, Akr1a1, Nfib, Odc1, Coa5, Cbs, Palm2akap2, Npm1, Epcam, Oxa1l, Arf4, Casr, Gstt3, Katnbl1, LOC100125365, Camk2n1, Eps8, Anxa5, Ndufa5, Sparc, Hspe1,
Gal, Higd2a, Vps51, Rrp7a, Tmed9, Psma1, Tff3, Rhcg, Slc25a3, Phpt1, Rpl10a, Plau, Spp1, Snx5, Shmt2, Comt, Hipk1, Hspa5, Pgam1, Ccdc47, Pck1, Macrod1, Ccng1, Pdia3, Cxxc5,
Slc38a2, C13h1orf115, Rpl39, Park7, Acyp1, Rps11, Ppfia4, Ppp2r1b, Akr1b1, Copb2, Ndrg1, Canx, Kmt5a, Atp5mc1, Bckdk, Rbm8a, Ccs, Atp5f1d, Atp5mc3, Wdfy1, Cx3cl1, Tcp1, Jun, Btbd2, Btg2,
Tsen34, Dcn, Rfk, Hmga2, Slc19a1, Pcbp1, Rnf10, Sumo3, Rnaset2, Psph, Psmc4, Rack1, Sgta, Cox7b, Scnm1, Ghdc, Dab2ip, Stmn1, Atp5f1c, Cdipt, Sf3b2, Cyb5a, Prph, Cyp4a8, Eef1b2,
Igsf11, Ube2b, Arl8b, Efr3a, Gadd45a, Mgst1, Kcna2, Nit1, Mmp14, Hmgn1, Bex3, Rbis, Acy1, Tspan3, Nr2f2, Cbx6, Abhd14b, Ethe1, Tln1, Slc22a2, Acta2, Bsg, Bmal1, Pabir1, Rab29,
Mrps5, PTHR1, Bckdhb, Fos, Agxt2, Ca2, Igfbp5

Gene list: Ethanol-6000 mg/kg in Saline-Rat-Kidney-3d
